Set: BRD-K34604637
Species: Homo sapiens
Database: Harmonizome dataset LINCS L1000 CMAP Chemical Perturbation Consensus Signatures
Set type: small molecule perturbation
Association: gene-small molecule associations by differential expression of gene following small molecule perturbation
Measurement: gene expression by L1000 assay

Increased expression (277):
PIWIL2, UCN, GALR1, PPY2P, UFM1, MSH4, CHRNA9, GRIA4, SPATA6, CTNND2, NEUROG3, CCDC33, CILK1, SYCP2, MBTD1, SLC35A3, TRPM8, HS3ST3B1, EYA4, SCN7A, MYH15, ASTN2, KIF16B, SHH, KRTAP1-3,
RCAN3, H4C7, PRLH, CRYBB3, TAF1B, NXPE3, STEAP4, FANCC, NR5A1, ZMAT5, SGCE, SYTL2, SULT1B1, CACNA1B, HOXD12, WNT1, ESRRB, LIFR, ABO, CCNJL, NLGN1, FAM110D, FZD9, NAT8B, SNRNP27,
PDGFD, TMEM165, CTSW, TCP10L, FAM90A1, GZMM, FABP5, SLC25A30, ACSM1, CATSPERG, TIGAR, LYL1, TBX4, ACSS3, PI15, MAPK4, BCAS3, RPL23AP32, DTNA, PCDHA10, RAMP3, CD7, GDAP1, ZNF362, GRIK4,
POU3F1, SIGLEC1, CLCN5, KITLG, ANGPTL7, SLC28A2, HDAC4, MIA, EGFR, ATOX1, TMBIM4, BMAL1, ARR3, DHRS2, ZNF711, DCHS1, LLPH, KCNE1, CRY1, NPFFR1, G3BP1, ESR2, FN3K, AQP7, SLC25A46,
CXCL14, VGLL1, ETV3, STEAP1B, CCAR2, DGCR6L, SNX16, TNMD, MAGOHB, PARD6B, SCRT1, PGF, KLHL4, CHAT, CIDEA, ACVRL1, PDE4D, MOB3B, HOXD13, NRG2, FUBP3, FAM76A, PRDM8, OPRPN, CD3G,
CDH18, BRME1, KCNK13, CRYBB1, ALOX12B, FYN, ANGPT4, CLCA1, PSMB9, LHX5, SLC4A8, NPBWR2, NPPC, PFKFB4, HAPLN2, RAB40AL, PAX7, EFNA2, WWC1, ELP6, ATP4A, CTSC, EBNA1BP2, CRIP1, TOX,
CDH5, OPN1SW, JAM2, GNLY, HAUS7, TFPI2, CEP295, TRADD, PHKG1, TACR1, PLGRKT, ZNF79, HHLA2, BPNT1, KIAA1614, CMA1, PCDHGC3, SPINK2, MTRR, PITPNM3, KLK15, RAP1B, GUSBP3, NLGN3, ZNF440,
POU6F2, WDR25, ADAMTSL2, HOXA7, XPO4, KLHL29, SRPX, ITGB1BP1, NTN3, RYR1, DYNLT3, ADGRL3, GPR39, PSPN, TACO1, SLITRK5, CRYBB2, NYX, KCNQ2, RAD51AP1, COL9A2, POU3F3, ATXN3L, KIF23, TRPC5,
FOXD2, ALG5, ZFP2, TTC38, FLRT3, PANK2, EPCIP, NEUROG2, TENM1, SLC9A2, B3GALT5, CPB1, TAS2R9, TIPIN, PCDH8, ANK2, ENTPD5, CRABP2, NAALAD2, POLR1B, ABCA8, DENND2A, SLC1A7, LYZL6, TSKS,
MCHR1, DBF4B, RRP15, SAMD4A, FBXW4P1, CDKN2C, FBLN5, CTNNAL1, IGFLR1, HSD3B2, PTCH1, GOLPH3, ADIPOQ, ACOT9, POU3F2, TNFRSF10B, PRKN, LACTB2, ST3GAL4, SNRPB, CHPT1, MRPS11, ANOS1, SSTR5, QKI,
DSTN, TIMM44, FGL2, SMPDL3A, COQ6, CCR4, SLC22A6, MTMR10, MAP2K7, LIN7A, KLRB1, EMC9, GFRA2, TRAPPC13, ATAD5, GSC2, TMEM208, NANS, MUSK, SYNJ2BP, FADS1, MVK, CHEK2, AVPR2, MC3R,
LGALS3, INSL6

Decreased expression (240):
HSP90B2P, ITGB5, STK25, FZD5, KIAA0319, CHST1, DSP, PSMD1, GIGYF2, GNB5, FBXO46, HDLBP, LGR5, SERPINA10, NSD3, SEC62, ANO1, WNT2, TBC1D1, ACTN1, CEACAM1, AMPD2, SAMD9, BCL11A, SSH3,
KAT5, LRRC47, PASK, STX1A, NOL9, C2CD2L, WIPF2, SORBS2, PABPC4, APOL1, RBM4B, NUP62, CYP3A5, ERLIN2, PGM1, CYP2C9, BST1, LIMS2, AGTR2, PPME1, NUMA1, DYNC1I2, ZFP36L2, EFCAB14, TCL6,
CD82, KDM1A, C1orf159, CYP4F3, USP47, COG4, EI24, TMBIM1, RRAGA, DLX5, PHACTR1, SCMH1, TUT4, SRRM1, DGKB, WIZ, LRRC31, PPP1R10, BDH1, CPT1A, APOA2, NT5E, CES1, KDM8, HABP2,
SOX4, RAG1, TSC2, PDXDC1, CTAGE9, MYLK, FTH1, SIAH2, ARID3A, SYT13, CPSF1, CDK14, PLPBP, FGA, TESMIN, CEACAM6, SERPINE2, FGB, SF3B2, CLEC11A, DMPK, CYP2E1, SLC43A1, CCNL2, TCF4,
POU2AF1, SART1, UBE2V1, CPN1, KAT6A, ENTPD3, RPL7A, PLCD1, FCHSD2, RUFY1, CCDC81, RPAP1, CEL, LRP5, NCOA3, TNPO3, ITIH2, PPIG, USP25, CNKSR2, BLNK, OBSL1, CBR1, SNRNP70, TYW2,
ZFY, SAA4, DLG4, DLGAP2, PRKD2, PHF8, EYA3, TRAPPC6A, NUCLEOLIN, CYFIP1, AIP, AK4, LIG4, PLCG2, DPP3, AP3M2, MEX3D, TRIM27, WBP1L, SYMPK, ARID1A, RPL19, TCAF1, CUL4B, PDGFRB,
PPP1R7, ZNF862, IFNA10, ATP8B2, ST6GAL1, OTUB1, TAF6, RBM4, PPFIA1, TINAGL1, DBN1, GPBP1L1, SLC29A2, RPS20, MTMR4, LY6G6D, MARK4, NALF2, NOC2L, BAZ1B, ITGBL1, EIF3F, ITIH3, SH2D2A, NDUFA10,
KDM2A, ACIN1, PKD1, TFAP2A, EIF4G3, SEPTIN11, REPIN1, ZNF767P, EREG, CRP, STUM, CGREF1, FBXL2, KLHL26, SRSF4, IFNB1, F2, ARHGEF17, DENND5A, RAPGEFL1, CFHR2, MSX1, HGD, MEF2C, LMTK2,
ITGB3, CHERP, TSPOAP1, DDHD2, GUCY1A1, PTGIS, TRIP12, CSDE1, ZNF282, LRRC61, PITRM1, RNF146, AKR1C4, MCF2L, DYNC1I1, IFNA4, LEFTY1, OLA1, NUP133, NUCB2, APOH, VCP, DHX57, RIMBP2, RAF1,
TUBB1, EGLN1, PRTN3, VSNL1, HLX, CRMP1, PDE4DIP, RIPK2, ARHGEF2, SYF2, GRHL2, MAPK14, PTGIR, SQOR, ZCCHC14
